Organism: Homo sapiens
Source: Harmonizome dataset LINCS L1000 CMAP Signatures of Differentially Expressed Genes for Small Molecules
Set type: small molecule perturbation
Association: gene-small molecule associations by differential expression of gene following small molecule perturbation
Measurement: gene expression by L1000 assay

Increased expression (73):
ACBD3, ANXA3, ANXA9, ARMCX2, ARMCX6, ATF3, BASP1, BEX3, BTG2, C1QB, CCNG2, CD47, CLIC3, COL1A2, CRYAB, CYBA, FCGBP, FTH1, GPM6A, GPM6B, GPRC5B, GPX1, GPX4, HLA-DPB1, HMG20B,
HMGN3, HMOX1, IFIT1, IFITM1, IFITM2, KRT20, LUM, LY96, MAGED1, MAGED2, MARCKSL1, MATN2, MCAM, MINDY1, MXRA7, NCAM1, NDUFS7, NEB, NLRP2, NMU, NNT, NRCAM, NUPR1, OLFM4, ORAI3,
PBXIP1, PHYH, POLR2E, PRAF2, RETREG1, RGS1, RHOBTB3, SAMSN1, SELENOP, SERPINB9, SERPINE2, SLC11A2, SPP1, SQSTM1, TIMM17B, TMSB15A, TMT1A, TPD52, TPP1, TRIM22, VAT1, ZNF274, ZSCAN31

Decreased expression (39):
AQP3 SQOR HSPH1 IER3 CDC25A TMEM97 SPRY4 ELANE ELK3 INHBA HELLS DSP CEMIP KCTD12 MYO1B FKBP11 TGFBI SPRED2 HES1 MTHFD2 GRWD1 ALDH1A3 VCAN SLC39A8 STX1A
SPRY2 TIMP3 1060P11.3 SERPINA1 CCND1 HSPA1A DKK1 CEMIP2 ALG5 VDR FOSL1 EXOSC4 MICAL2 DUSP6

Gene set: BRD-K79259477_KIN001-265_A375_24_h_3.33_um
